Gene list: Valdecoxib_SNU-1
Species: Homo sapiens
Database: Harmonizome dataset Tahoe Therapeutics Tahoe 100M Perturbation Atlas
Description: Valdecoxib perturbation in SNU-1 cell line (Tahoe Therapeutics)
Set type: drug perturbation
Association: gene-drug perturbation associations by differential expression of gene following drug perturbation
Measurement: gene expression by RNA-seq

Increased expression (100):
PDE4B, ADAM10, RBPJ, TMSB4X, PABPC1, POTEF, TMEM65, ITGB1, EIF4A2, PGK1, SCD, VCL, HSP90AB1, ENO1, MINDY2, TXNRD1, ZCCHC7, GOLGA4, SSBP2, IBTK, SET, HIVEP2, FNIP1, EFNA5, SOX6,
P4HA1, LPP, CDC42BPA, GNPDA1, NBAS, PRELID2, PDGFC, SFTPA2, SQSTM1, PLK2, KLF3, COPA, RSL1D1, USP24, PPP3CA, PICALM, NPM1, HSP90B1, CANX, ENOX1, MBNL2, NBEA, DYRK1A, BNIP3L, EZR,
ANK2, TXNIP, SHC1, ENO2, AGAP1, FNDC3B, LDHA, COG5, SCARB2, NCKAP1, SERBP1, TNFRSF11B, FOXJ3, MED13L, CPEB2, TJP1, SEC23A, HSPA8, SMC3, SEPTIN11, RAB6A, BACH2, NUP58, CD47, CLIP1,
RUSC2, PRRC2C, FAT1, PYGB, ANKRD12, RAD23B, FAM114A1, ZBTB20, USP3, LOXL3, BNIP3, B3GALT1, PDIA6, YEATS2, CLIC4, ERC1, TOP2B, RTN4, YWHAG, WDFY3, KDM6A, ZFAND3, TTC3, TSC22D1, CPED1

Decreased expression (100):
- TPT1 (tumor protein, translationally-controlled 1)
- RPLP1 (ribosomal protein lateral stalk subunit P1)
- RPS6 (ribosomal protein S6)
- RPL35A (ribosomal protein L35a)
- RPS8 (ribosomal protein S8)
- RPL34 (ribosomal protein L34)
- RPL12 (ribosomal protein L12)
- RPL26 (ribosomal protein L26)
- RPS13 (ribosomal protein S13)
- SLC1A3 (solute carrier family 1 member 3)
- RPL11 (ribosomal protein L11)
- BMP10 (bone morphogenetic protein 10)
- LOC112694756 (uncharaterized LOC112694756)
- FUS (FUS DNA/RNA binding protein)
- GLI2 (GLI family zinc finger 2)
- HNRNPA2B1 (heterogeneous nuclear ribonucleoprotein A2/B1)
- RPS19 (ribosomal protein S19)
- RFC3 (replication factor C subunit 3)
- RRBP1 (ribosome binding protein 1)
- RPL19 (ribosomal protein L19)
- CTBP2 (C-terminal binding protein 2)
- RHEB (Ras homolog, mTORC1 binding)
- NPAS2 (neuronal PAS domain protein 2)
- RPL17-C18orf32 (RPL17-C18orf32 readthrough)
- NFAT5 (nuclear factor of activated T cells 5)
- TTC28 (tetratricopeptide repeat domain 28)
- DIAPH3 (diaphanous related formin 3)
- RPL36 (ribosomal protein L36)
- HSPA5 (heat shock protein family A (Hsp70) member 5)
- GNB1 (G protein subunit beta 1)
- RPL37A (ribosomal protein L37a)
- PPP2R2A (protein phosphatase 2 regulatory subunit Balpha)
- EIF3H (eukaryotic translation initiation factor 3 subunit H)
- XRN2 (5'-3' exoribonuclease 2)
- ZEB1 (zinc finger E-box binding homeobox 1)
- CAMKMT (calmodulin-lysine N-methyltransferase)
- TRA2A (transformer 2 alpha homolog)
- S100A6 (S100 calcium binding protein A6)
- AHNAK (AHNAK nucleoprotein)
- RAB7A (RAB7A, member RAS oncogene family)
- CCNY (cyclin Y)
- FOXP1 (forkhead box P1)
- RPLP2 (ribosomal protein lateral stalk subunit P2)
- CLINT1 (clathrin interactor 1)
- RPL23 (ribosomal protein L23)
- TAF1D (TATA-box binding protein associated factor, RNA polymerase I subunit D)
- HIBCH (3-hydroxyisobutyryl-CoA hydrolase)
- SPRY4 (sprouty RTK signaling antagonist 4)
- HMGB1 (high mobility group box 1)
- RPL5 (ribosomal protein L5)
- INO80 (INO80 complex ATPase subunit)
- NAP1L1 (nucleosome assembly protein 1 like 1)
- EVI5 (ecotropic viral integration site 5)
- MYO5C (myosin VC)
- TRA2B (transformer 2 beta homolog)
- IMMP2L (inner mitochondrial membrane peptidase subunit 2)
- SPATS2L (spermatogenesis associated serine rich 2 like)
- SYNE2 (spectrin repeat containing nuclear envelope protein 2)
- RPS16 (ribosomal protein S16)
- ZBTB38 (zinc finger and BTB domain containing 38)
- RPL9 (ribosomal protein L9)
- NAMPT (nicotinamide phosphoribosyltransferase)
- EIF3A (eukaryotic translation initiation factor 3 subunit A)
- MACROD2 (mono-ADP ribosylhydrolase 2)
- ZRANB2 (zinc finger RANBP2-type containing 2)
- ATRX (ATRX chromatin remodeler)
- PHF21A (PHD finger protein 21A)
- PFN1 (profilin 1)
- RPS25 (ribosomal protein S25)
- RPL13A (ribosomal protein L13a)
- RPS23 (ribosomal protein S23)
- RPL28 (ribosomal protein L28)
- CYFIP1 (cytoplasmic FMR1 interacting protein 1)
- GSE1 (Gse1 coiled-coil protein)
- ACTG1 (actin gamma 1)
- HERC4 (HECT and RLD domain containing E3 ubiquitin protein ligase 4)
- CELF1 (CUGBP Elav-like family member 1)
- SF3B2 (splicing factor 3b subunit 2)
- RPL30 (ribosomal protein L30)
- ITFG1 (integrin alpha FG-GAP repeat containing 1)
- IFI16 (interferon gamma inducible protein 16)
- NIPBL (NIPBL cohesin loading factor)
- RPL18 (ribosomal protein L18)
- ZNF207 (zinc finger protein 207)
- RPL38 (ribosomal protein L38)
- EIF4G2 (eukaryotic translation initiation factor 4 gamma 2)
- RPL35 (ribosomal protein L35)
- RPL7A (ribosomal protein L7a)
- NACA (nascent polypeptide associated complex subunit alpha)
- RPL4 (ribosomal protein L4)
- DOCK1 (dedicator of cytokinesis 1)
- RPS10 (ribosomal protein S10)
- UBAP2L (ubiquitin associated protein 2 like)
- RPS29 (ribosomal protein S29)
- SAE1 (SUMO1 activating enzyme subunit 1)
- RPS21 (ribosomal protein S21)
- WWOX (WW domain containing oxidoreductase)
- RSL24D1 (ribosomal L24 domain containing 1)
- RLF (RLF zinc finger)
- RPS12 (ribosomal protein S12)
